Organism: Homo sapiens
Source: Enrichr library LINCS L1000 Chem Pert
Set type: genes differentially expressed after treatment with a drug or compound
Resource: https://clue.io/

Up-regulated or higher (156):
AAK1, ABCA5, ABCA6, ACKR4, ACTL8, ADAMTS7, ADRA2A, ADRA2B, ALDH3A1, ALDH3A2, ALMS1, AMDHD2, ANGPTL2, ANKRD10, ANKRD17, ANKRD6, ANO10, AP2S1, APBB1, APMAP, APOE, AQP1, ARHGAP28, ARHGAP33, ARHGAP35,
ARHGEF3, ARID5B, ARL6IP1, ASPA, ATP11A, ATP1A1, ATP2B1, ATP2B3, ATP2C1, ATP6V0E1, ATP6V1C1, BAHCC1, BAMBI, BAP1, BCLAF1, C11orf71, C6orf62, CA14, CACNG4, CACNG5, CALU, CARMIL1, CCDC25, CCDC59, CCHCR1,
CCL5, CCR9, CD44, CDC14B, CDKN1C, CEACAM1, CFH, CLDN7, COL1A1, COPZ2, CSNK2A1, CXXC1, DCT, DERA, DHRS12, DKK3, DNAI2, DPM2, EHMT1, EI24, EIF1AX, EMC7, EN1, ENPP1, FBXL12,
FDFT1, FOXF1, FRY, FZD3, GABRB3, GAPDH, GGA2, GK2, GNL3L, GOLGA2, GPATCH1, GPC1, GPR107, GRM5, GUCY1B1, GUCY1B2, HEMK1, HGD, HIGD1B, HIGD2A, HLA-DRA, HLF, HNF4G, HOMER2, IL13RA1,
ITGA8, ITGB3BP, IVNS1ABP, KATNA1, KDM4A, KDM4B, KIF2C, KIF5C, L1CAM, LAP3, LDHA, LSM14A, MAP3K7, MTERF3, MYOZ2, NABP1, NFIB, NOTCH1, NOX4, NPR2, NUDT21, OGFOD3, OGFRL1, PHKB, PKP3,
PLP2, PNP, POLR1C, PPP1CC, PPP2R5B, PRCP, PRELP, PRKAG2, QKI, RAB11FIP2, RAC2, RAD50, REG1CP, RNF167, SPACA9, TAF1A, TAF4, TBC1D1, TLCD3A, TMEM230, TMEM97, TNK2, TRIM13, TSKU, UBE2C,
UBQLN2, UCP3, UGCG, UTP14A, WASHC3, ZKSCAN5

Down-regulated or lower (85):
RAB27A ASS1 TSEN2 CYP1A1 PWP1 CTSE ALDH9A1 CREB1 DDX3X ZNF132 ARL3 ATG12 ATP8B2 FZD7 CRY2 CELF2 FEV CRISP2 GATA3 ATP5MG PIK3R4 ATP6V0E1 PCLAF ALDOB EID1
ATP2A3 ASGR2 TMEM258 SNHG20 CLEC1B COPB2 HILPDA MTMR7 CENPC ACOT7 DLK2 RFX5 CEP97 FBXO38 GABRR2 REEP4 CUL4B GNS EML3 IQSEC3 GNG11 KNG1 DPF2 BABAM2 OXCT1
B4GALT1 DTNB DTYMK ATRN CHKA LYRM1 GPER1 BRCA2 PRR5 CFAP68 PGGHG CTSD RSU1 MELK CRK HOXD10 CRISP3 ATG13 MAPKBP1 CASP7 CRYZ CASP3 APOC4 FAM50A DBR1
ACTL7A COL8A1 DHX9 DRAP1 FH ALDOA CD52 RNMT DHRS2 DNAJC4

Gene list: CPC006 SKLU1 6H-narciclasine-10.0
